Prediction Microrna Integrative Modeling GSE124530 7
Homo sapiens, Enrichr library RNAseq Automatic GEO Signatures Human

Study: GSE124530
Set type: genes differentially expressed between conditions of a GEO RNA-seq study

Up-regulated or higher (250):
AARS1, ABHD2, ABTB1, AC009022.1, AC009060.1, AC012314.1, AC012314.2, AC012314.3, AC012314.4, AC012314.5, AC012314.6, AC013264.1, AC073333.1, AC084219.2, AC243687.1, ADAM10, AGAP10P, AGGF1, AK2, AL135787.1, ALDH3A2, ALDH4A1, ALKBH5, ANKH, ANO10,
ANXA11, ANXA7, AP000275.65, AP1G2, APEX1, ARHGAP26, ARHGAP33, ARPC1A, ATL3, ATP5F1EP2, B4GALT1, BACC1, BCAT2, BCL2L2-PABPN1, BICD2, BLOC1S1, BNIP3, BNIP3L, BTF3L4P2, BTN3A1, BZW2, C19orf33, C4A, CACUL1, CALCOCO1,
CCDC191, CCDC28A, CCDC77, CCDC88C, CD164, CDK14, CDK5RAP3, CDS1, CDS2, CENPF, CEP55, CERK, CH17-478G19.2, CHKB, CICP16, CIRBP, CLK1, COL4A4, CPT1B, CRYZ, CSGALNACT1, CTD-2192J16.20, CTD-2287O16.1, CTSF, DAG1,
DBI, DCP1A, DCP2, DDIT4, DDX11L9, DENND1A, DERA, DHX8, EDIL3, EIF4B, EMC2, ENO2, ENOX2, EPAS1, EPHB4, ESYT1, ETV5, FAP, FBXW11, FDPSP7, FOLR1, FOXD4L4, FOXJ2, FYCO1, GALNT2,
GALNT3, GALNT4, GBP3, GDA, GEMIN4, GID4, GLCE, GNL3LP1, GPAM, GS1-114I9.3, GSTM1, GSTT2B, HJURP, HMGB2, HMGB3, HMGN2P3, HNRNPA3P6, IDH3G, IL1R1, IL4R, INSIG1, ITM2B, KIF14, KIF20A, LATS1,
LITAF, LMO7, LOC102724560, LSM14B, MAPRE3, MARCKS, MCL1, MEGF6, MKS1, MT1E, MT2A, MUC5AC, MYL9, MYO5C, NACC2, NBPF12, NDRG1, NFIC, NFIX, NPIPB9, NPTX1, NR4A2, NUF2, OGDH, OPLAH,
PACSIN2, PAPSS1, PARP4, PASK, PCDHGB2, PCYT2, PDE7B, PDIA3P1, PHF20, PITPNA, POPDC3, PPP1R26P2, PTPRA, QDPR, RAD51AP1, RAD54B, RAPGEF3, RBIS, RBM6, RELA, RNF141, RNF24, RP11-134F2.8, RP11-163E9.2, RP11-255B23.1,
RP11-466H18.1, RP11-47I22.4, RP11-552F3.12, RP11-73M18.2, RP11-745O10.4, RPL10A, RPL26, RPL26L1, RPL3, RPL36A-HNRNPH2, RPL36AL, RPL6, RPL6P27, RPS24, S100A13, SACK1A, SASH1, SDC4, SDHD, SESN3, SH3BGRL3, SHCBP1, SKAP2, SLC23A2, SLC26A10P,
SLC6A6, SLC7A11, SLC9A6, SLX4, SMG1P2, SMN1, SP110, SPAG5, SPOCK1, ST13, ST7, STAT1, STMN1, SUFU, SVIL, SVIP, TADA3, TAP2, TAX1BP3, TBC1D3D, THUMPD1, TIMMDC1, TIPRL, TMA7, TMED7,
TMPOP2, TMSB10, TMX3, TOMM7, TPRG1L, TRIAP1, TUBA1B, TUBA1C, U2AF1, UBE2Q1, UBE2Q2, UBXN11, UQCRH, USP17L23, VPS36, WARS1, WDTC1, WNT7B, ZCCHC17, ZFYVE1, ZNF224, ZNF469, ZNF664, ZRSR2P1, ZWINT

Down-regulated or lower (250):
AASDHPPT, ABCC4, ADCY3, ADGRD1, ADGRG1, AEN, AGO2, ALG3, ALG8, ANKRD30BL, AP000304.12, ARAP2, ARL5A, ARL5B, ASPNAT, ATP13A3, ATP6V1F, BCL9, BMPR2, BRWD3, BTLA, C3orf52, CANT1, CARNMT1, CBX5,
CCN2, CCNA2, CDC25A, CDC34, CDKAL1, CDKN1A, CDKN2B, CEBPD, CH17-64J14.4, CIAO2A, CLCN5, CLDN12, CNOT11, COL4A6, COLGALT1, CPA4, CRIM1, CRIP2, CRYBG1, CSDC2, CTD-2545G14.7, CXCL14, CYB561, DDR1, DDX11L1,
DICER1, DLX2, DPAGT1, DSG2, DUSP2, DUSP7, ECE2, ELF4, EMB, ENTREP3, EPHA3, EPHA5, ERO1A, FAM217B, FAS, FHL3, FNDC3A, FOXP1, FRMD3, FUT4, GALE, GAN, GAS1, GATAD2A, GIT1,
GLB1, GLIPR2, GLS, GNG5, GOLGA8DP, GOLGA8G, GOLT1B, GPM6A, GPR157, GPR37, GXYLT1, HAS2, HES7, HIRA, HMGA1, HMMR, HR, HSPE1P3, ID3, IGF2BP1, IGF2BP3, IGSF10, ITGA4, ITGB3, KCNJ12,
KCTD5, KRT80, LBH, LBR, LEPROTL1, LGR4, LGR5, LPAR4, LPCAT3, LPGAT1, LRFN4, LRRC37A, LYPD1, MAL2, MAP2, MBNL3, MEX3D, MFSD12, MGC2752, MLXIP, MMGT1, MSMO1, MYO5BP1, MYOCD, MYORG,
MYPN, NECTIN3, NEK7, NLN, NOG, NPIPB6, NR2F6, NRAS, NXPE3, P2RX5, PAPPA, PAWR, PBX3, PEG10, PGAP6, PGM2L1, PGRMC1, PIGU, PLAGL2, PLCXD2, PLXNA1, PLXND1, PM20D2, POC1B-GALNT4, POM121,
POMT2, PPP4C, PPT2, PRDM4, PRKAA2, PRKAR2A, PSG2, PSMB2, PTHLH, PTPRU, PTTG1IP, PUDP, PXDN, RDX, RHOBTB1, RHOBTB3, RIMOC1, RNF26, RO60, RP11-325O24.5, RP11-38O23.4, RP11-432M8.5, RP11-577H5.5, RP11-62J1.3, RPAP1,
RPS6KB2, RPSAP48, RPUSD3, RRM2, RRP1B, SACS, SAMD11, SERP1, SERPINE1, SH3BGRL2, SHISA5, SIGMAR1, SKIL, SKP2, SLC10A3, SLC20A1, SLC25A13, SLC25A24, SLC25A32, SLC30A6, SLC30A7, SLC35A2, SLC35F5, SLC4A7, SLC5A6,
SLC61A1, SLC7A5P2, SLC7A6, SMAD6, SMARCC1, SMARCD1, SMIM13, SNAI1, SNRPC, SPCS3, SPDYE10, SPRING1, SRF, STAC, STARD3NL, SYNGR2, SYNPO, TCTA, TEX261, TGFBR1, THBS1, THRA, TINAGL1, TLCD3A, TLL1,
TMED5, TMEM131L, TMEM167A, TMEM65, TMTC3, TNFSF9, TPCN1, TRAPPC1, TRDMT1, TRIM47, TTYH3, TYRO3, UBASH3B, UBE2D3, UNC5D, USP38, VAMP3, VGLL3, VPS33A, XPO4, XPR1, XXBAC-BPG246D15.9, ZDHHC16, ZDHHC9, ZNF787
